Experiment: PAX2 SIRNA REP HUMAN GSE59781 RNASEQ UP
Species: Homo sapiens
Database: ChEA3 benchmark signatures
Content: genes that go up after a single transcription factor is knocked out, knocked down or overexpressed (GEO study)

Genes (234):
AARS1, ACTB, ACTN1, ADAM9, AJUBA, AKAP12, AKR1B1, AKT1, ANP32B, ANXA2, ANXA5, ANXA6, APOL1, ARF4, ATF4, B2M, B4GALT5, BASP1, BCL2L1, BTN3A3, C3, CALR, CALU, CANX, CAPN2,
CAV1, CAVIN1, CBX1, CCDC80, CCN1, CCN2, CCT3, CCT5, CCT6A, CD59, CD63, CFL1, CFLAR, CLIC1, COL1A2, COL4A1, COL4A2, COL7A1, COTL1, COX7C, CSRP1, CTNNA1, CTTN, DDX5, DKC1,
DKK3, ECE1, EEF1B2, EEF1D, EIF1, EIF2S2, EIF3B, EIF4A1, EIF4G1, EIF4G2, EIF5B, EIF6, ENAH, ENO1, ENSA, ERLIN2, ETS1, EZR, FDPS, FHL2, FN1, FOXD1, FSTL3, FTH1, FTL,
G3BP2, GANAB, GJD3, GNAI2, GNAS, GNB1, GREM1, HDAC1, HDGF, HMGN1, HMGN2, HNRNPA2B1, HNRNPA3, HNRNPDL, HNRNPM, HSP90AA1, HSP90B1, HSPA8, HSPD1, HTRA1, IGFBP4, ILK, INHBA, INSIG1, ITGA3,
ITGB1, ITGB1P1, JUN, KIF1C, KLC1, KLF6, KPNB1, KRT18, KRT8, LAMB1, LAMP1, LASP1, LDLR, LITAF, LMNA, LOC102724594, LPCAT1, LPP, LUC7L3, MAPK1IP1L, MAPRE1, MARCKS, MICAL2, MORF4L1, MORF4L2,
MRFAP1, MRPL37, MSN, MT-ATP6, MT-CO2, MT-ND6, MT2A, MXRA7, MYBL2, MYH9, MYL12A, MYL6, MYL9, NACA, NASP, NME2, NPM1, NQO1, NRAS, NUCLEOLIN, OGA, OPTN, OSMR, P4HB, PALLD,
PDIA6, PEA15, PITPNA, PMEPA1, PPIB, PPP1R14B, PRDX1, PTMA, PTMS, RAB13, RABL6, RAI14, RBM3, RCN1, RGPD6, RHOA, RNASE1, RNASE12, RPL11, RPL23A, RPL31, RPL4, RPL5, RPL6, RPL9,
RPS24, RPS27A, RPSA, RRBP1, RSL24D1, RTN4, SAA1, SDC4, SERPINE1, SET, SFPQ, SLC3A2, SLC44A2, SLC6A6, SMN1, SOD1, SOD2, SPARC, SQSTM1, SRSF5, SSU72, STC2, SUMF2, TAF15, TAGLN,
TAGLN2, TBC1D9B, TFDP1, TFRC, THBS1, TLE5, TMED2, TMED9, TMSB10, TMSB4X, TNC, TNFAIP1, TNFRSF10D, TNFRSF12A, TPM1, TPM2, TPM3, TPM4, TPT1, TSC22D1, TUBA1B, TUFT1, TXNRD1, UBC, VIM,
VOPP1, WDR1, WSB1, XRCC6, YBX1, YBX3, YWHAE, YWHAH, ZFHX3
